Organism: Homo sapiens
Source: Harmonizome dataset LINCS L1000 CMAP Signatures of Differentially Expressed Genes for Small Molecules
Set type: small molecule perturbation
Association: gene-small molecule associations by differential expression of gene following small molecule perturbation
Measurement: gene expression by L1000 assay

Increased expression (47):
SOX11, NELL2, GPM6A, WDTC1, CALM3, COL6A1, LAPTM4B, KCNK3, DPYSL3, NPTX2, S100A8, ATP6V1D, PLS3, 1060P11.3, KCNJ2, PLA2G2A, IFT57, CTSZ, SERPING1, FN1, COL1A2, CALD1, NMU, TMSB15A, PTGS1,
SCGB1A1, SERPINE2, GAS6, STC1, CETN2, MAOA, LIMCH1, HLA-DQA1, UCHL1, FOLR1, ADGRF5, TFPI2, CEMIP, CD44, TGFBR2, HPSE, SCNN1A, RGCC, EREG, CHI3L1, MUC16, CFB

Decreased expression (118):
- ADNP (activity dependent neuroprotector homeobox)
- ADO (2-aminoethanethiol dioxygenase)
- AKR1C3 (aldo-keto reductase family 1 member C3)
- ARPP19 (cAMP regulated phosphoprotein 19)
- ASF1A (anti-silencing function 1A histone chaperone)
- AURKA (aurora kinase A)
- BAMBI (BMP and activin membrane bound inhibitor)
- CA12 (carbonic anhydrase 12)
- CCNA2 (cyclin A2)
- CCNF (cyclin F)
- CDC25A (cell division cycle 25A)
- CDC42EP4 (CDC42 effector protein 4)
- CDCA4 (cell division cycle associated 4)
- CDK1 (cyclin dependent kinase 1)
- CDK7 (cyclin dependent kinase 7)
- CDKN1B (cyclin dependent kinase inhibitor 1B)
- CENPA (centromere protein A)
- CGRRF1 (cell growth regulator with ring finger domain 1)
- CHSY1 (chondroitin sulfate synthase 1)
- CKS2 (CDC28 protein kinase regulatory subunit 2)
- CXCL14 (C-X-C motif chemokine ligand 14)
- CYP1B1 (cytochrome P450 family 1 subfamily B member 1)
- DBF4 (DBF4-CDC7 kinase regulatory subunit)
- DDIT4 (DNA damage inducible transcript 4)
- DDX39A (DExD-box helicase 39A)
- DKK1 (dickkopf Wnt signaling pathway inhibitor 1)
- DNAJA3 (DnaJ heat shock protein family (Hsp40) member A3)
- DNAJB1 (DnaJ heat shock protein family (Hsp40) member B1)
- EIF5 (eukaryotic translation initiation factor 5)
- ESR1 (estrogen receptor 1)
- FABP5 (fatty acid binding protein 5)
- FEM1B (fem-1 homolog B)
- FOXJ3 (forkhead box J3)
- GABPB1 (GA binding protein transcription factor subunit beta 1)
- GATA3 (GATA binding protein 3)
- GCH1 (GTP cyclohydrolase 1)
- GDF15 (growth differentiation factor 15)
- GEM (GTP binding protein overexpressed in skeletal muscle)
- GPRC5A (G protein-coupled receptor class C group 5 member A)
- GREB1 (growth regulating estrogen receptor binding 1)
- GRWD1 (glutamate rich WD repeat containing 1)
- GUCY1A1 (guanylate cyclase 1 soluble subunit alpha 1)
- HEXIM1 (HEXIM P-TEFb complex subunit 1)
- HIC2 (HIC ZBTB transcriptional repressor 2)
- HNRNPA1 (heterogeneous nuclear ribonucleoprotein A1)
- HSPA14 (heat shock protein family A (Hsp70) member 14)
- HSPA2 (heat shock protein family A (Hsp70) member 2)
- HTR2B (5-hydroxytryptamine receptor 2B)
- IER3 (immediate early response 3)
- IER5 (immediate early response 5)
- IMP3 (IMP U3 small nucleolar ribonucleoprotein 3)
- ISG20L2 (interferon stimulated exonuclease gene 20 like 2)
- ITGB1BP1 (integrin subunit beta 1 binding protein 1)
- JMJD6 (jumonji domain containing 6, arginine demethylase and lysine hydroxylase)
- JPT1 (Jupiter microtubule associated homolog 1)
- KIN (Kin17 DNA and RNA binding protein)
- KLF2 (KLF transcription factor 2)
- KLF4 (KLF transcription factor 4)
- KPNA2 (karyopherin subunit alpha 2)
- KRT14 (keratin 14)
- KRT17 (keratin 17)
- KRT6B (keratin 6B)
- MAFF (MAF bZIP transcription factor F)
- MAPK6 (mitogen-activated protein kinase 6)
- MED13 (mediator complex subunit 13)
- MLPH (melanophilin)
- MTF2 (metal response element binding transcription factor 2)
- MTSS1 (MTSS I-BAR domain containing 1)
- NET1 (neuroepithelial cell transforming 1)
- NFKBIA (NFKB inhibitor alpha)
- NGDN (neuroguidin)
- NPY1R (neuropeptide Y receptor Y1)
- NRIP1 (nuclear receptor interacting protein 1)
- NTRK2 (neurotrophic receptor tyrosine kinase 2)
- NUP62 (nucleoporin 62)
- NUP98 (nucleoporin 98 and 96 precursor)
- NXT1 (nuclear transport factor 2 like export factor 1)
- PARP2 (poly(ADP-ribose) polymerase 2)
- PFKP (phosphofructokinase, platelet)
- PIK3R1 (phosphoinositide-3-kinase regulatory subunit 1)
- PLK1 (polo like kinase 1)
- PMP2 (peripheral myelin protein 2)
- PPIF (peptidylprolyl isomerase F)
- PPM1D (protein phosphatase, Mg2+/Mn2+ dependent 1D)
- PSMD12 (proteasome 26S subunit, non-ATPase 12)
- PTGER4 (prostaglandin E receptor 4)
- PTN (pleiotrophin)
- RBM15 (RNA binding motif protein 15)
- RHOB (ras homolog family member B)
- RNF139 (ring finger protein 139)
- RPP38 (ribonuclease P/MRP subunit p38)
- SCGB2A2 (secretoglobin family 2A member 2)
- SERPINB5 (serpin family B member 5)
- SERTAD2 (SERTA domain containing 2)
- SFN (stratifin)
- SLC19A2 (solute carrier family 19 member 2)
- SLC30A1 (solute carrier family 30 member 1)
- SMAD7 (SMAD family member 7)
- SOX4 (SRY-box transcription factor 4)
- SPHK1 (sphingosine kinase 1)
- SUV39H1 (SUV39H1 histone lysine methyltransferase)
- TBP (TATA-box binding protein)
- TBPL1 (TATA-box binding protein like 1)
- TBX3 (T-box transcription factor 3)
- TFAP2C (transcription factor AP-2 gamma)
- TFF1 (trefoil factor 1)
- TGFBR3 (transforming growth factor beta receptor 3)
- TGIF1 (TGFB induced factor homeobox 1)
- TLE1 (TLE family member 1, transcriptional corepressor)
- TMEM11 (transmembrane protein 11)
- TNPO1 (transportin 1)
- TRAF4 (TNF receptor associated factor 4)
- TSKU (tsukushi, small leucine rich proteoglycan)
- TXLNA (taxilin alpha)
- WEE1 (WEE1 G2 checkpoint kinase)
- XBP1 (X-box binding protein 1)
- ZCCHC2 (zinc finger CCHC-type containing 2)
- ZFP36L2 (ZFP36 like 2 zinc finger CCCH-type)

Gene list: BRD-K70578146_dactinomycin_MCF7_6.0_h_10.0_um
